AC-33-YJ09_1uM
Homo sapiens, Harmonizome dataset NIBR DRUG-seq U2OS MoA Box Gene Expression Profiles

Dose=1uM, 9-Methoxy-2-[2-methoxyethyl(methyl)amino]-6,7-dihydropyrimido[6,1-a]isoquinolin-4-one, Inhibitors of Signal Transduction Pathways;MAPKAP-K2 (MK2) Inhibitors targeting MAPKAPK2 (Novartis, 11290018)

Link: https://pubchem.ncbi.nlm.nih.gov/compound/11290018
Set type: drug perturbation
Association: gene-drug perturbation associations by differential expression of gene following drug perturbation
Measurement: gene expression by RNA-seq

Increased expression (174):
CDPF1, MT2A, RPLP1, RPS19, RPL35, S100A2, RPLP2, RPS10, RPS21, FAU, UBA52, RPL36, RPL27A, RPS9, TIMP1, RPS17, NDUFAF8, TMSB10, RPL37, RPS18, C19orf33, RPL30, RPS29, COX6B1, S100A6,
ELOB, TGM2, POLR2L, TMEM258, BAX, RSL24D1, ZNHIT1, RPS27, RPS15, SF3B5, RPS28, RPS3, PHLDA3, COX5B, FDXR, LAMTOR4, RPS11, NME1, RPL27, RPL32, ARHGAP30, RPS5, NNMT, MYEOV, UBL5,
RPL34, RPL18A, RPL19, S100A9, MT1E, RPS16, TSTD1, ATP5MC1, CCL4, MICOS13, UQCR10, SERTAD1, SUGCT, KRT18, SERF2, SNRPD2, RPS12, IL1A, MRPL41, NME1-NME2, RPS23, RPL31, PFDN5, KRT17, ZNF593,
RPS15A, COX7A2, GDF15, PHPT1, RPL12, RNF181, CD63, ATOX1, UQCRQ, KRTAP2-3, RPL39, ATP6V0B, TXNRD2, COX6A1, SNU13, TMA7, RPL38, NDUFB9, LRRC75A, UQCR11, GSTP1, LGALS1, SSR4, RPSA, CCND2,
ROMO1, CCL4L2, ATP5F1E, COX14, RPL18, ATP5MF, AKR1B10, TRIP6, CCL3, TUBA1B, NDUFA11, TXNDC17, RPS24, RPL41, LSM7, RPL35A, RPLP0, RPL37A, MC5R, RPS27A, MRPL13, UPP1, AEN, UBC, PSMB6,
RPL13A, RPS25, OCIAD2, SELENOM, CHGA, IER3, IFITM3, COXFA4, DDTL, SCO2, RPL8, ALKBH2, NECTIN4, MZT2B, PSMB3, CCDC142, HDAC9, TIMM13, C19orf53, TRAPPC2L, PLEC, GPX1, ATP5MG, C12orf57, OST4,
PTPMT1, DMAC1, UQCRH, NDUFB7, NDUFS6, CYP4F3, MUC2, CXCL8, RPL15, NDUFA13, CISD3, PRDX5, FGF1, LAMTOR2, AK2, SCAND1, LY6E, EMG1, MYL12A, TPM2, HMGA1, CST3, TUBA1A, ARF4

Decreased expression (124):
NFKBIA, RPL11, LRRC37B, RXYLT1, ALDH9A1, TPM1, UBE2C, KPNB1, RRM2, AURKA, HJURP, SMIM44, CXCL14, MCM3, TMSB4X, MARCKSL1, ARL6IP1, CMTM3, UBE2I, KIF5B, CENPF, TIMELESS, NCAPD2, SMIM10L1, CENPA,
PRR11, TOR1B, PRRC2B, RNF11, UBAP2, ZWINT, COL1A1, MAGED1, TARDBP, FNBP4, DHRS2, NONO, NCAPH, PIMREG, CKAP4, DCAF7, PLCXD1, EDN2, CERS6, RGS9BP, RTL8C, ACO1, RBPJ, CDC20, HNRNPA1,
LANCL1, MAB21L4, SREBF1, RBFA, CDCA8, TPX2, SPG21, IMPA2, SAP130, CBX1, REEP4, CDC25C, EIF2AK1, ESYT1, CLPTM1L, NPHP4, CNPY4, KIF4A, PCBP1, LAPTM4B, APPBP2, SGCE, MTHFD1, PSME4, KCTD6,
PARP2, IFNGR1, CKAP5, WIPF2, MELK, ZNF395, NCAM1, RNPS1, MID1IP1, HYLS1, AP3B1, JDP2, SAV1, RNF5, HDGFL2, PDIA6, CTSL, MAP1B, SDC2, BCL9, RPS14, MAGED4B, PIF1, YBX2, TMEM106B,
EWSR1, KRT80, PLK1, AHCYL1, DHCR24, MUSK, ZNF106, PTMA, NEK2, PHGDH, RHNO1, MYL6, GPT2, MCAM, EVL, HAUS4, STAT5B, STMN1, CBX2, RBFOX2, TRIP13, FSTL1, TOP2A, NR2F2
